Organism: Rattus norvegicus
Source: PTMsigDB
Category: sites that change under a treatment, curated by PhosphoSitePlus

Proteins with sites that go up (8):
- Mapk1 (mitogen activated protein kinase 1): T183 up; Y185 up; PMID 15537634, 12163549, 20029971
- Creb1 (cAMP responsive element binding protein 1): S133 up; PMID 1646483, 11970864, 7536740, 7603449, 16763033, 12163549 and 4 more
- Th (tyrosine hydroxylase): S19 up; S40 up; PMID 1973163, 1672315, 11677263, 9751201, 20353941
- Camk2a (calcium/calmodulin-dependent protein kinase II alpha): T286 up; PMID 16805815, 12237306
- Gsk3b (glycogen synthase kinase 3 beta): Y216 up; PMID 17085446, 20841359
- Mapk3 (mitogen activated protein kinase 3): T203 up; Y205 up; PMID 15537634, 12163549, 20029971
- Ptk2b (protein tyrosine kinase 2 beta): Y402 up; PMID 15537634, 25713079
- Akt1 (AKT serine/threonine kinase 1): T308 up; PMID 11731021, 20841359

Proteins with sites that go down (1):
- Syn1 (synapsin I): S62 down; S67 down; PMID 15537634, 8622996

Signature: DEPOLARIZATION
